Gene set: CPC006 THP1 6H-cjd-pla-20-1-40.0
Species: Homo sapiens
Database: Enrichr library LINCS L1000 Chem Pert
Set type: genes differentially expressed after treatment with a drug or compound
Resource: https://clue.io/

Up-regulated or higher (72):
AAK1, ABHD4, ACSBG1, ADCK2, AGXT, ALDH1A2, AMIGO2, ANAPC5, ANXA2P2, AOX1, APMAP, ARAP2, ARHGAP22, ARHGAP25, ARHGAP28, ATP2B1, BAHCC1, BCLAF1, CCL19, CCT8L2, CD163, CD4, CD7, CDC14B, CHD3,
CHRNG, CLN3, CYLD, DDX27, DDX31, DIDO1, DNAH3, DPM3, DSP, ELK4, ELOC, ENPP1, GORASP2, HLA-DRA, HNRNPDL, HTRA1, IL27RA, ISG20L2, JAG1, KCNC3, KIF20A, KLK13, LAMA4, LAPTM4A, MYDGF,
NEU2, NFIB, NPAS2, NPR2, NRG1, PPID, PTPN13, RAC2, REX1BD, RPA1, RPS16, RREB1, SOX4, TAF6, TAFAZZIN, TMEM230, XK, ZNHIT6, ZSCAN12, ZSCAN16, ZYX, ZZEF1

Down-regulated or lower (27):
FAT1, TJAP1, CDC23, MIA2, ASB4, ZWINT, GATA3, RMC1, WASHC3, FBP2, IL16, NOLC1, CCDC144A, COG7, CTNND1, BCAR3, MAGI1, CEP68, SNX11, CDK13, KAT6A, DUSP4, ZNF821, ENSA, IFT81,
ZXDB, CLU
